# CXCR4 knockdown 96h HA1E

Organism: Homo sapiens
Source: Enrichr library L1000 Kinase and GPCR Perturbations
Set type: genes differentially expressed after knockdown, knockout, mutation or overexpression of the named gene
Resource: https://clue.io/

Up-regulated or higher (300):
LMTK2, SACK1E, PDCD6, SEMA4F, RB1, CEACAM4, CRHR2, PDZD7, S1PR2, COX6A2, ZNF205-AS1, KLHL36, H4C13, VPS13D, NCLN, SNTB2, PGS1, LOC100287483, RET, PHF8, FGF21, MRPS14, CCR8, LGI2, ENTPD7,
NR1I2, OPRM1, CHRNB4, IFNB1, PSMD2, EFR3B, SLC38A7, NSD3, TAAR5, SCGB2A1, ZNF280A, TIMM8A, KDM4A, RBM19, CARF, FSTL4, IL10, KIT, AGGF1, MAPK4, DNAH9, COQ8A, PVT1, MYBPC2, SCN10A,
PLEK, LARP4B, GRIN2C, HPSE2, RAPSN, MBNL2, TDRD1, MTMR8, GTF2E2, SOX30, P2RX2, TAAR2, SMIM14, GEMIN7, KIF2A, NPHP1, WRN, SLC15A1, BET1L, FSCN2, AAK1, TTPA, WDR59, LOC646934, OBP2A,
PPP4R2, PCNX1, CEP290, RETN, QTGAL, TMEM94, ATXN7L1, OR2B2, LARP7, TRDN, TNFSF11, ADAM18, BTBD7, GNAT3, AGR2, NAA38, CHRNB3, PEX26, PDX1, PDCD11, RPL37, HRH4, EPHA1, ALAS1, CDK5,
TLL2, MAT2A, DNAH2, TAF7L, IL19, L3MBTL1, SNPH, ATP2B3, TAS2R7, AZGP1P1, CDH8, SLCO1A2, TMED10, GJA9, TBR1, SLC12A9, OSBPL7, NR2F6, PRKACA, MRE11, ACSM1, ADARB2, CYB561, ADAM8, H2BC6,
IL11, SLC4A5, H2BC11, CELA2A, PFDN6, ZC3H7B, FETUB, AOC4P, PIK3R4, DHODH, MC2R, ARK2N, SRSF1, RUNX1, WNT8B, DBF4B, BCL2L10, ZNF460, NBR2, OR7C1, KRTAP4-7, MTUS2, TIMM10B, GP5, MAPK11,
ABCF2, ADAM20, PIN4, TPI1, C2CD3, CLCN7, CAPN5, RBPJL, MYF5, NUDT13, RIMS2, GPATCH4, FDXR, ZNF480, H3C6, GPR135, TMEM74B, CDKN2D, CCDC33, ANKRD26, IST1, POLG, PDPK1, CRIP1, SIX2,
DOCK5, LIMK1, MON1B, CLP1, ZFP64, URB1, C14ORF56, CYP2R1, RBM26, ADGRV1, EXOC7, SRRT, MKRN3, TRIP11, H2AC4, CCL13, PCDH11X, VIM, DCAF13, UBA6, YIPF1, DLGAP4, MAGEL2, N4BP1, ZBTB7C,
YME1L1, SPATA2, ZNF224, SLC38A12, SLC6A2, ASCL3, ADGRG3, PRKAA2, CRAT, RABEP2, GPR45, SCP2, CD247, ART1, WNT2B, TRADD, TAOK2, TRAPPC14, HTR1E, SUGP1, THRB, LPL, MAPK8IP1, LCOR, H4C2,
CCN2, CD2BP2, CASR, ACADVL, KDM4C, GUCY2C, RAX, IFNA10, ZNF484, CTAGE1, ABCD4, HCG4B, FBXO4, COL4A4, WAPL, LOC440792, CT62, ARID3A, SH3BP4, VENTXP1, CAMTA2, GDNF, NCOA3, BRINP2, PSG11,
PRPF18, HES2, H2BC10, AFF1, SLC67A2, AOC2, LOC100130331, ZIC4, SEC61A2, TAS2R14, ZNF764, LRRN2, LOC100134713, HSD3B1, FOXN2, NPY2R, PFN1, STK25, HECW1, CREBZF, CYP7A1, DRICH1, DMC1, DHX38, EDC4,
ZZEF1, IGHMBP2, LRRC14, RPA4, CPEB1, SPATA31C2, FBXO22, CCDC134, CYP2U1, ULK4, KCND3, C3orf36, LAMA1, HOXD9, SLC25A44, FADS3, PPP2CB, GUCY1A2, RHBG, STRADA, RARS2, FEZ2, MGC2889, FTSJ3, MYO7B

Down-regulated or lower (300):
ADAM17, ADAM19, ADAMTSL2, ADAMTSL4, AGTR2, ALX4, ANGPT4, AP4S1, ARHGAP1, ARHGEF26, ART4, ASB1, ASF1A, ATF2, ATG16L1, AURKC, AVPR2, BARX2, BFSP1, BFSP2, BIRC5, BMP8A, BMP8B, BRCA2, C10orf95,
CACNG4, CALD1, CAMKMT, CAND1, CBX8, CCDC70, CCT8L2, CDC25C, CDC5L, CDK13, CDK19, CDKN2A-AS1, CEMIP2, CENPO, CETN1, CHRNE, CHST10, CLDN9, CLIC4, CLN6, CMKLR1, CNKSR1, CNPPD1, CRY2, CRYBB3,
CSNK1G1, CTDSPL, CYP7B1, DDAH1, DDX31, DGUOK, DHRS12, DKKL1, DLK2, DNAJA3, DNAJB12, DSTYK, DTNB, DUS2, DYRK1B, EDA2R, EDN1, EEF1AKMT2, EFS, EIF3M, EIF4G2, EMID1, ERI3, ERMAP, EXD2,
EXD3, EXO5, EYA3, FAM66D, FAM86B1, FAM86C1P, FANCA, FANCC, FBXO5, FDPS, FGF22, FGF3, FGF6, FHL5, FOXC2, FOXE3, FOXJ2, FOXM1, FRS3, FSCN3, FSTL1, FXN, GABRR2, GFRA3, GNB3,
GPATCH3, GPR137, GPR173, GRIN2D, GTSE1, GUCA1B, H6PD, HIC1, HOXC13, HROB, HSD17B3, HTR1A, ICE2, IFT122, IFT38, IKZF4, IL21, IL23A, IL3, INTS7, IQCK, IRF2BP1, ITGAE, JPH2, JPT2,
KANSL2, KBTBD4, KCNH4, KIF15, KIR2DL2, KIR3DX1, KLF12, KRT3, KRT32, KRT85, KRT8P12, KRTAP5-9, KSR1, LBX1, LCN1, LENEP, LIM2, LINC01963, LINC03124, LOC100129648, LOC100130741, LOC100131510, LOC100131532, LOC441601, LRRC23,
LSS, MAP3K10, MAPKAPK5-AS1, MARS1, MAS1, MBL1P, MCRS1, MEST, METTL25B, MICU1, MRPL9, MRPS15, MTHFD2, MTHFD2L, MTO1, MVK, MYCT1, MYH13, MYT1, NCAPH2, NENF, NEUROD4, NLGN4Y, NME1, NPC1L1,
NPHP4, NRBP1, NRP2, NTN1, NTSR1, NUP54, NUP88, OR10C1, OR12D2, OR3A2, OSBPL10, PCGF1, PCNP, PDE7B, PGAM2, PHC2, PIGO, PIM2, PLAAT2, PLK3, POLDIP3, POLR1HASP, POLR3F, POU6F1, PPFIA2,
PPIEL, PPP1CB, PPP1R17, PRDM8, PRKACG, PRKD1, PRODH2, PSMD11, PTPN12, RAB30, RAD51, RANBP9, RASSF9, RBBP9, RHOD, RIN3, RND3, RNF208, RNF41, RNGTT, RPL27, RPL9, RPN1, RPS15A, RPS29,
RPS3A, RPS4Y1, RPS6, RPS7, RUSF1, RXRB, RXYLT1, SARDH, SCARB1, SEC14L4, SEMA4G, SETD2, SETDB1, SGCB, SIRT5, SLC19A4P, SLC22A17, SLC22A6, SLC25A40, SLC33A1, SLC39A2, SLC5A12, SLC5A2, SLC8A1, SLCO5A1,
SMAD9, SMG9, SMIM7, SOCS3, SOCS5, SOS2, SPP2, SREBF2, ST8SIA2, STK3, STRN3, SYNGR4, SYT17, SYT2, TADA2A, TBL1Y, TBX1, TBX19, TBX4, TIMP1, TMCO1, TMEM222, TNFRSF21, TNN, TNP1,
TRAIP, TRAPPC4, TREH, TRGV5, TRIL, TROAP, TTC12, TTC21B, TUBGCP4, TXNRD3, UBR2, UCP3, USP39, USP5, VWA7, WDR11, WDR48, WIPI2, ZMYM4, ZNF324B, ZNF41, ZNF76, ZNRF4, ZSCAN12, ZSCAN32
